# RET_mutant_23_GDS3319

Organism: Homo sapiens
Source: Enrichr library Kinase Perturbations from GEO
Set type: genes differentially expressed after knockdown, knockout, mutation or overexpression of the named gene
Resource: http://www.ncbi.nlm.nih.gov/geo/

Up-regulated or higher (300):
AAR2 ABHD4 ABI2 ACP6 ACSL5 ACTG1 ADAM15 ADO AGPS AKIRIN2 ALG11 AMPH ANKLE2 ANKRD13D ANXA4 ANXA5 AP3M2 API5 ARF6 ARL13B ARL14EP ARNT2 ASH2L ATG12 ATXN1L
BAHCC1 BCOR BLTP3B BMS1 BOP1 BRCA2 C10orf88 C5orf24 CAB39 CASK CCDC174 CCDC88C CCNL1 CCT2 CCT5 CD82 CD99L2 CDK17 CDK5RAP2 CEBPB CHAMP1 CNOT6 CNOT6L CR1L CREBZF
CRK CRTC3 CSN3 CSNK1G1 CSTF3 CTSA DAZAP2 DCTN1 DDB2 DDX18 DDX28 DENND2A DHX15 DLK1 DNAJC7 DPY19L4 EAF1 EEF1B2 EEF1D EFEMP2 EFNB2 EGR3 EIF4H ELL2 ERGIC3
EXOC1 EXOC2 FAH FAM120A FAM76B FAM91A1 FBXO3 FIBP FIGN FLRT3 FOXP4 GALNT11 GALNT4 GCN1 GMEB1 GNA12 GNL2 GNPAT GPR39 GRHL2 GSAP GSKIP GSPT1 HBEGF HCFC1
HMGN1 HNRNPF HNRNPU ICE1 IGF2BP2 IL4R ILF3 INHBA INTS5 IPMK ITGA6 KATNA1 KBTBD2 LMNB2 MAP4K3 MAPKAPK5 MAST4 MBIP MBOAT1 MBOAT7 MCPH1 MDM2 MED23 MESD METAP1
MEX3C MINDY1 MLH3 MOB1A MOCS3 MOGS MON1B MSH2 MSL1 MTMR1 MYPOP N4BP1 NAGK NAP1L1 NCSTN NDFIP2 NDRG1 NECAB2 NFE2L1 NFIA NOC4L NSA2 NSD1 NSMCE2 NUCKS1
NUMA1 NUP160 OCIAD2 OS9 OXR1 PAN2 PAX8 PCGF3 PDCD1 PEF1 PHYHD1 PIGS PITHD1 PKN2 PKP1 PKP4 PLEKHF1 PLET1 PLPP2 PLRG1 PLXNA3 PNP POLR1D PPP1CA PPP1R13B
PPP2R2A PPP3CA PPRC1 PRIM1 PRKRA PRPF38A PRR14L PSMD11 PTBP2 PTGFRN PUM3 RAB10 RAB27A RAD50 RASGRP3 RBM17 RBM22 RBM45 RLF RNF114 RNF141 RNF2 RPL10A RPL13 RPL13A
RPL14 RPL23 RPL27 RPL28 RPL35 RPL37A RPL4 RPL7A RPL9 RPRD1A RPS10 RPS15 RPS15A RPS2 RPS26 RPS3 RPS6KA3 RPS6KL1 RPS8 RPSA RREB1 RRP7A RTRAF RTTN SACK1G
SAV1 SBF1 SCAP SEC24B SEPTIN9 SET SFTPA1 SFTPB SIN3A SIVA1 SKIC8 SLC15A4 SLC30A1 SLC44A1 SLC4A7 SLC68A1 SMAGP SMARCA5 SMARCAL1 SMARCE1 SMG5 SON SORBS2 SORBS3 SOX12
SPRED1 SPRR1A SRCAP SRSF6 STAT5A STIM2 STXBP2 TAB2 TAB3 TAF2 TARDBP TCERG1 TCP1 TGFBR1 TLCD1 TMEM127 TMEM168 TMEM202 TMX3 TNKS TPM3 TRAM2 TRIM11 TRIP12 TRMT112
TRMT44 TRPA1 TTI1 U2SURP UBAP2 UBE2W UBXN1 UGCG UHMK1 UIMC1 USP34 UTP14A UTP3 VPS41 WDR1 WDR26 WDR33 YY1 ZBTB12 ZBTB2 ZDHHC13 ZDHHC6 ZMAT3 ZMYM3 ZNF503

Down-regulated or lower (300):
TPTE2 ACTL10 GOLGA7B SCTR SLA2 DRD2 HDAC10 CLEC2L ITIH1 SERPINF2 SLC51A DAGLA CREG1 ELMOD1 SNX20 HDHD5 GJA5 HSD17B4 SLC22A3 CALHM4 KCTD2 PLA2G2C INPP4B SLC38A12 ARHGEF10L
MZF1 RTN4RL2 ACER1 ANGPTL7 IL22RA2 KLHL33 OAS3 IRX6 GOLT1A C3orf62 FAM229A SEZ6L ALPG KCNK12 MGAT3 TMEM72 HCST BEAN1 ZNF239 MAD1L1 SRC CATSPER3 LIM2 RCOR2 DENND6B
HR RTBDN GRAP2 CHRNA3 KCNE5 IL13 CCDC39 SDR16C5 SP5 TFCP2L1 CGRRF1 USP26 BARX1 SLC30A8 RIMS4 MFN2 XPNPEP2 EVX2 NEDD9 KPRP FOXD3 MPPED1 NDP OR4C3 HRH3
CDX2 AMH TMEM59 HEPACAM ALOX15 RBPJL SSPOP RXRG IRX1 AKAP14 ALPP NDUFB4 RPRML STPG3 GLYCTK KRT27 DCBLD2 OSCAR RNF40 PROB1 SAMD8 SPRYD7 AMELY KNDC1 TNFRSF14
PPEF2 PKD2 GP1BB SPMIP7 SPRED3 SLC25A10 ZBBX NETO1 UPK3B BAALC GHRL CATSPERG ABCD3 NTRK1 IDO2 MPO BPIFB3 OTOP3 CIMIP2A SLC2A5 MAPK8IP2 KRT84 GDPD2 CCR10 CHRNB4
INSYN1 PRTN3 CLIP2 GBP3 CD19 KCNK4 DTD2 SPOCK1 SH3TC1 RSPH4A MPC2 RAX ACBD4 PYM1 KRT35 SOX21 TYR COL8A2 KPNA7 TGM5 CRYBB3 FTCD SLC38A5 PCDHB12 FOXB1
SLC10A1 TMC4 DCST2 LOC101928991 IL40 BPIFB2 SGCE EFCAB11 HEPHL1 FRMD3 MRAP2 HAS1 CCN6 B4GALT2 RGS9 CSTA IL1A IL2RB SLC5A10 FIMP1 EXTL1 SLC35G6 TPD52L3 HS3ST3B1 TRAPPC10
ZNF691 GDF9 OLFM2 GNAT1 CCDC40 GABRD BSND CBLN3 CRYGA GPR132 ALPI SLC6A1 MS4A15 SLC17A7 CNDP1 TBC1D22B IL24 ATP6V0C LHX3 SP8 ZNF169 GALR3 GUCA2B TRPM2 HTR1D
THPO KCNA3 THEM6 CPLX1 RAB37 APBA1 NKAIN4 VAX2 RNF222 WNT7B ASIP JPH3 TSSK6 ZDHHC11 NEUROD2 KY TMED5 OLIG1 IGFBP2 SLC49A4 ARMCX5 GPR62 PRF1 CENPM GPR162
ATXN7L2 AOPEP F2 SLC36A3 PTPRT TMEM212 IGSF11 APCS SLC13A5 TMPRSS6 NHLH1 WNT11 RHOV BMERB1 RBMXL2 MITF B3GNT7 ARID3A FAM217A GEN1 MS4A8 KIF1C CORT C17orf100 ASCL3
KIAA1549L GPRC5D RIT2 OR10A4 TET3 ODAD2 CHRNA4 PRSS46P IL36A GCKR RGR PSPN TROAP TTLL3 ESYT1 HDAC9 HSD17B13 RPUSD1 ARHGAP4 LPCAT1 LRRC4C C12orf56 ZNRF4 MMP7 MRGPRX2
LY6G6C SLC25A18 NKX3-1 SYNC OVOS2P DRC5 PLA2G1B DISP3 IGSF21 TMEM207 CSMD3 TMEM150B FABP12 PRSS21 PPP1R1C GFI1B PDZD9 EGR4 TSPO2 PRSS41 ART4 AQP2 NCCRP1 SSC5D CCL4

Study: GDS3319
